Organism: Homo sapiens
Source: Enrichr library LINCS L1000 Chem Pert Consensus Sigs
Set type: genes differentially expressed after treatment with a drug or compound
Resource: https://maayanlab.cloud/sigcom-lincs/#/Download

Up-regulated or higher (247):
ABCA8, ACP6, ADAR, ADD3, ADGRG6, AEBP1, AFF1, AKAP12, AKR1B10, ALDH1A1, ALDH1A3, ALOX5AP, ANXA10, APOL1, ARHGAP26, ARHGAP32, ARID1A, ASRGL1, ATAD2, B4GALT5, BHLHE41, BIK, BLM, BNC2, BST2,
BTN3A3, C2CD5, CAMK2N1, CARMIL1, CCL2, CCNF, CD14, CD200, CD74, CD93, CDC42, CDC7, CEACAM6, CFD, CFI, CHEK1, CHST15, CILP, CLC, CNOT4, COL5A2, COLEC12, CPD, CPSF1, CRABP2,
CRYBG3, CX3CR1, CXCL1, CXCL6, CXCL8, DACT1, DDIT4, DEFB1, DHRS2, DHRS3, DNAJC7, DPYSL3, DUOX2, DUSP6, ECHDC2, EFEMP1, ELF3, ERAP2, F13A1, FAR2, FBLN1, FBP1, FCGR2A, FCGR3B, FEN1,
FLT1, GALNT12, GAS7, GATA6, GDF15, GFPT2, GIMAP4, GOLM1, GPD1L, GPRC5A, GPRC5B, GPX2, HEATR1, HERC5, HERC6, HHEX, HNRNPD, HNRNPM, HOXA1, HOXA4, HOXA5, HOXB7, HS3ST1, HSPA6, ICAM1,
IFI16, IFI44, IFI44L, IFIT1, IFIT3, IGFBP2, IGFBP3, IQGAP2, ISYNA1, ITGA4, KAZN, KCTD12, KIF15, KIF20A, KMT2A, KRT18, KRT19, LAMA3, LAMA4, LAMB1, LAMP5, LCN2, LGALS3BP, LMNB1, LMO2,
LSM5, LXN, LYZ, MAN1C1, MARCKS, MARCKSL1, MCM10, MCM6, MDFIC, MDK, MECOM, MEIS1, MEIS2, METRN, MGP, MKI67, MLEC, MMD, MNDA, MOCOS, MS4A3, MTUS1, MUC5AC, MX1, MX2,
MYBL2, MYO5C, MYRF, NASP, NAV3, NCAPD2, NES, NETO2, NFIB, NLRP2, NOP56, NQO1, NR2F1, NRIP1, NRP1, OAS1, OAS2, OAS3, OLFML3, PAK1, PAN2, PBX1, PCSK5, PDGFD, PDGFRA,
PDIA3, PFAS, PIK3C2B, PLAAT3, PLAAT4, PLAC8, PLAT, PLBD1, PLIN2, PLK2, PLSCR1, PPARG, PRKAR2B, PRKCD, PRKCH, PSMB8, PTGIS, PTX3, RAB15, RARRES1, RASSF2, REG1A, REG3A, RESF1, RFC5,
RGS2, RNASET2, RNF128, RNF130, RNF144A, SAMHD1, SFRP4, SH3YL1, SKAP2, SLC16A5, SMAD3, SOBP, SORL1, SPATS2L, SPEN, SPINK1, SPR, SRGN, SRRM2, SRSF7, ST3GAL5, SULF1, SULT1A1, SYNM, TARBP1,
TARP, TBC1D1, TCN1, THBS2, TMT1A, TNFAIP2, TNFAIP3, TNFSF10, TRAK1, UBA7, VAMP8, VCAM1, VCAN, VPS28, VWF, WT1, WWTR1, XAF1, ZFP36L2, ZFPM2, ZMIZ1, ZNF423

Down-regulated or lower (245):
COL2A1, TCEAL9, DNAJB9, MSMO1, GABARAPL2, HLA-DQB2, DSC3, TPPP3, CD55, PCSK1, ARPP19, KIF5B, CXCL14, MYBPC1, ASS1, CDC42EP3, TSPAN13, DHCR7, LYPD3, KRT5, KRT23, TSG101, PON3, ARMCX1, FGG,
TIMM17A, COXFA4, MT1M, EIF1AY, ME1, TUBB2A, CYP26B1, INSM1, MT1F, GLS, ACTA1, TUBA4A, DDX3Y, GPX3, RABAC1, MAP7, PCP4, COL9A2, TAGLN2, SERPINB5, S100A7, PLA2G4C, HLA-DQA1, CHI3L2, FBN2,
NKX2-1, CCN1, DKK3, ACYP2, MREG, DNAJB2, BEX1, CKM, ARG1, PIK3C2A, PPP1R2, DDA1, MOB4, RBM3, KRT6A, CCN3, SERINC1, PLD3, MSMB, CLIC5, CYB5R1, COX7A1, ASCL1, CLDND1, SCGB1D2,
DEGS1, RHOC, KRT17, CXCL13, ZBED2, MICU2, MICAL2, ENPP1, PID1, NPY1R, MT1E, SNAP25, CALCA, SPRR1A, REEP1, F3, HMG20B, ACTC1, NEK7, BNIP3, KRT16, AK1, SPINK5, TXNDC9, RPS5,
TMEM45A, PRUNE2, PTP4A1, TNNI1, SSBP2, MYOT, COL17A1, CCN2, SERPINB7, MAGT1, KRT2, TNC, TNNI2, PDE4DIP, CYTL1, SELENOP, YIF1A, TGFBI, TMEM158, CD59, FHL1, TFF3, USP9Y, DUSP14, NDEL1,
ELL2, FOLR1, PHLDA2, CD9, ELOVL4, PSG5, MAGED1, KLHL41, DMAC2L, CRCT1, TSPYL5, DES, GNAI1, SFN, YIPF6, TMEM14B, HSPB7, TNNC1, RPS4Y1, DSP, CWH43, ACTR10, CNIH1, GGH, STK26,
TMEM259, MBIP, BEX4, RRAS2, CPM, SELENOW, GSN, CCL19, CALML5, HMGCS1, GUK1, TMEM176A, FLG, MT1X, CRYAB, LMO3, CLCA2, MB, SPAG16, SLPI, CDC25B, NEBL, TXNIP, MT1G, KRT1,
S100A2, DSC1, DMPK, COL4A3, SLC26A2, GOLT1B, EPS8L2, SWAP70, PERP, STRN3, ZNF226, AHNAK2, FIS1, RWDD1, S100A14, CDKN1A, DSG3, FADS2, IRF6, HS3ST3A1, CYP51A1, RAMP1, CHGB, SPRR2B, SDC2,
SMPDL3A, CALML3, MMP3, GADD45A, TTN, UBE2M, DNAJC6, CNIH4, PKP1, EMP1, ATF3, TUBB2B, HSPB3, ACTR3, MYO1D, SPRR1B, KDM5D, KRT6B, L1CAM, RFTN1, SNAI2, LSS, HOPX, HIGD1A, PPM1B,
DSG1, DLK1, CLIC3, TVP23B, SPTSSA, ADK, SLURP1, QPCT, GSTT1, FGF13, SSR4, PDCD10, KRT14, ACOT13, RETREG1, GNG10, MAP3K7CL, SAR1B, KLF5, ANGPT1

Gene set: Tamibarotene
